Organism: Homo sapiens
Source: CM4AI KOLF21J CRISPRi Gene Perturbation Atlas, Harmonizome

Up-regulated genes (228):
ACBD4, ACE2, ACP4, ADAM20, ADAM21, ADAM7, ADH1C, ALDH8A1, ALOX12B, ALX4, ANGPTL4, ANGPTL8, ANPEP, APOBEC3G, AZU1, B3GNT3, BHLHE40, C9orf153, C9orf40, CACNA2D4, CAGE1, CARD16, CASS4, CBR3, CCDC102B,
CCDC178, CCL27, CCNI2, CD160, CD34, CETP, CFAP276, CFAP54, CHTF8, CNGA1, COL11A2, CREB3L3, CRTAM, CRYGN, CSF1R, CTSF, CXCL1, CYP46A1, CYP4X1, DCDC2B, DGKZ, DLK2, DLL1, DRICH1, DUOXA1,
EBF4, EMP1, EPCIP, ETV2, EZHIP, FAM120B, FAM131C, FAM135B, FBN2, FBXO48, FGF6, FHIP1B, FMO2, GADL1, GALE, GANC, GAPDHS, GAS1, GCKR, GIP, GMEB1, GNA15, GOLGA6B, GOLGA6C, GPR45,
GPR68, GPR78, GPR84, GSTT2B, HAL, HCN4, HES3, HES6, HLA-DQA1, HNF1B, HPR, HSD3B7, HSF5, IGFL3, IL5RA, IRF4, ISM2, ITGB4, KCNA7, KCNK9, KIF12, KLHDC1, KLHL1, KLHL30, KLK14,
LAMB3, LAPTM5, LDB3, LEP, LGR5, LHX1, LOC124902436, LOC124903233, LOX, LYL1, MAEL, MAGEA4, MAP3K7CL, MEI1, MFSD1, MMP3, MNT, MYL10, MYOM3, MYZAP, NAA11, NANOG, NFILZ, NIBAN3, NLRP9,
NME8, NSDHL, NTMT1, NXPH4, OLAH, OLIG3, OPN1SW, OTOGL, PCDHGB2, PDCD4, PDE1B, PDE6C, PER1, PFKL, PIGZ, PIWIL1, PLA2G2A, PLA2G4D, PLEKHF1, PLK1, PLXNB2, POLR3H, PRAP1, PRB2, PRR19,
PSMD13, PTGR1, PTPN20, PTPN22, RAB40A, RANBP17, RAX2, RD3, RGSL1, RIMBP3C, RPA4, RPL8, RSPH10B, RTP4, RUNX3, S100G, SAP30, SART1, SCART1, SCIMP, SCNN1G, SEL1L2, SGCG, SHD, SIGIRR,
SIX3, SLC12A7, SLC16A6, SLC47A2, SLC49A3, SLC6A19, SLC6A4, SMIM17, SMIM31, SNRPE, SOWAHB, SOX18, SPAG8, SPATA32, SPMAP2L, SPNS2, SSBP1, STK31, SULT2B1, TAS2R13, TEX46, TG, THYN1, TIAM2, TLR8,
TM4SF20, TMC8, TMCO2, TMEM179, TMPPE, TNMD, TOMM20L, TRIM72, TSPAN19, TSPAN32, TTC36, TYROBP, ULBP3, UNC93A, UNK, UQCC2, VPS29, WBP1L, WFDC8, WFDC9, WNT3A, ZAR1L, ZC3H12D, ZNF324B, ZNF346,
ZNF511, ZNF843, ZYG11B

Silenced gene: FYCO1
